Organism: Homo sapiens
Source: Harmonizome dataset LINCS L1000 CMAP Signatures of Differentially Expressed Genes for Small Molecules
Set type: small molecule perturbation
Association: gene-small molecule associations by differential expression of gene following small molecule perturbation
Measurement: gene expression by L1000 assay

Increased expression (33):
- 1060P11.3
- ABAT (4-aminobutyrate aminotransferase)
- AKR1B10 (aldo-keto reductase family 1 member B10)
- ALDH1A1 (aldehyde dehydrogenase 1 family member A1)
- ALDH3A1 (aldehyde dehydrogenase 3 family member A1)
- ASNS (asparagine synthetase (glutamine-hydrolyzing))
- AZGP1 (alpha-2-glycoprotein 1, zinc-binding)
- CCL19 (C-C motif chemokine ligand 19)
- CDKN1C (cyclin dependent kinase inhibitor 1C)
- CKS2 (CDC28 protein kinase regulatory subunit 2)
- CLU (clusterin)
- ENPP2 (ectonucleotide pyrophosphatase/phosphodiesterase 2)
- ETNK1 (ethanolamine kinase 1)
- FGFR3 (fibroblast growth factor receptor 3)
- FIS1 (fission, mitochondrial 1)
- GRIA2 (glutamate ionotropic receptor AMPA type subunit 2)
- HMOX1 (heme oxygenase 1)
- HTATIP2 (HIV-1 Tat interactive protein 2)
- ITM2A (integral membrane protein 2A)
- KRT19 (keratin 19)
- LTF (lactotransferrin)
- MALL (mal, T cell differentiation protein like)
- MAP7 (microtubule associated protein 7)
- MGLL (monoglyceride lipase)
- MSL2 (MSL complex subunit 2)
- PDZK1 (PDZ domain containing 1)
- PLP1 (proteolipid protein 1)
- PTCH1 (patched 1)
- RGS5 (regulator of G protein signaling 5)
- RHOBTB3 (Rho related BTB domain containing 3)
- RRP8 (ribosomal RNA processing 8)
- RUNX3 (RUNX family transcription factor 3)
- TSPAN7 (tetraspanin 7)

Decreased expression (20):
ACTG2, CDC42, COL1A1, COL8A2, CTSK, ELF3, KIF14, LRRC17, NRIP1, PLAU, PPP2R5E, S100A10, S100A6, SGPP1, SPINK1, SULF1, UGCG, WASHC4, WSB1, ZNF91

Gene list: BRD-K15834839_-666_A375_6.0_h_10.0_um
